# Infigratinib_MIA PaCa-2

Organism: Homo sapiens
Source: Harmonizome dataset Tahoe Therapeutics Tahoe 100M Perturbation Atlas
Set type: drug perturbation
Association: gene-drug perturbation associations by differential expression of gene following drug perturbation
Measurement: gene expression by RNA-seq

Infigratinib perturbation in MIA PaCa-2 cell line (Tahoe Therapeutics)

Increased expression (100):
- DST (dystonin)
- PSD3 (pleckstrin and Sec7 domain containing 3)
- TP63 (tumor protein p63)
- IMMP2L (inner mitochondrial membrane peptidase subunit 2)
- HSP90AB1 (heat shock protein 90 alpha family class B member 1)
- SEMA3A (semaphorin 3A)
- CD44 (CD44 molecule (IN blood group))
- ERRFI1 (ERBB receptor feedback inhibitor 1)
- NFAT5 (nuclear factor of activated T cells 5)
- HSP90AA1 (heat shock protein 90 alpha family class A member 1)
- LDHA (lactate dehydrogenase A)
- HLA-B (major histocompatibility complex, class I, B)
- MACF1 (microtubule actin crosslinking factor 1)
- TMSB4X (thymosin beta 4 X-linked)
- APP (amyloid beta precursor protein)
- ZDHHC14 (zDHHC palmitoyltransferase 14)
- RASSF8 (Ras association domain family member 8)
- CADM2 (cell adhesion molecule 2)
- NPM1 (nucleophosmin 1)
- STAT1 (signal transducer and activator of transcription 1)
- ENO1 (enolase 1)
- VIM (vimentin)
- CANX (calnexin)
- FMNL2 (formin like 2)
- EIF2AK2 (eukaryotic translation initiation factor 2 alpha kinase 2)
- PARP14 (poly(ADP-ribose) polymerase family member 14)
- TSC22D1 (TSC22 domain family member 1)
- EHBP1 (EH domain binding protein 1)
- GBE1 (1,4-alpha-glucan branching enzyme 1)
- PDE10A (phosphodiesterase 10A)
- RUNX1 (RUNX family transcription factor 1)
- RPS12 (ribosomal protein S12)
- SP100 (SP100 nuclear body protein)
- ARHGAP5 (Rho GTPase activating protein 5)
- RIGI (RNA sensor RIG-I)
- DNAJC5 (DnaJ heat shock protein family (Hsp40) member C5)
- AHNAK (AHNAK nucleoprotein)
- RNF213 (ring finger protein 213)
- TNS3 (tensin 3)
- DPYD (dihydropyrimidine dehydrogenase)
- HDAC9 (histone deacetylase 9)
- IL1RAPL1 (interleukin 1 receptor accessory protein like 1)
- LPP (LIM domain containing preferred translocation partner in lipoma)
- IFI6 (interferon alpha inducible protein 6)
- RPS18 (ribosomal protein S18)
- HSPD1 (heat shock protein family D (Hsp60) member 1)
- SCD (stearoyl-CoA desaturase)
- EPHA4 (EPH receptor A4)
- EXOC4 (exocyst complex component 4)
- TRIO (trio Rho guanine nucleotide exchange factor)
- CFAP299 (cilia and flagella associated protein 299)
- IFIT3 (interferon induced protein with tetratricopeptide repeats 3)
- DNER (delta/notch like EGF repeat containing)
- HNRNPA2B1 (heterogeneous nuclear ribonucleoprotein A2/B1)
- CAPRIN2 (caprin family member 2)
- BCAR3 (BCAR3 adaptor protein, NSP family member)
- HSP90B1 (heat shock protein 90 beta family member 1)
- RAD51B (RAD51 paralog B)
- WWTR1 (WW domain containing transcription regulator 1)
- EFNA5 (ephrin A5)
- PGK1 (phosphoglycerate kinase 1)
- DYNC1H1 (dynein cytoplasmic 1 heavy chain 1)
- BIRC3 (baculoviral IAP repeat containing 3)
- PRELID2 (PRELI domain containing 2)
- HNRNPU (heterogeneous nuclear ribonucleoprotein U)
- NPAS2 (neuronal PAS domain protein 2)
- VCL (vinculin)
- B2M (beta-2-microglobulin)
- SOD2 (superoxide dismutase 2)
- NAP1L1 (nucleosome assembly protein 1 like 1)
- PLK2 (polo like kinase 2)
- MYOF (myoferlin)
- SET (SET nuclear proto-oncogene)
- SQSTM1 (sequestosome 1)
- DDX60L (DExD/H-box 60 like)
- CALR (calreticulin)
- IFIH1 (interferon induced with helicase C domain 1)
- PLSCR1 (phospholipid scramblase 1)
- SDC4 (syndecan 4)
- RPL26 (ribosomal protein L26)
- SEMA3C (semaphorin 3C)
- HSPH1 (heat shock protein family H (Hsp110) member 1)
- RPL12 (ribosomal protein L12)
- RPL31 (ribosomal protein L31)
- AGAP1 (ArfGAP with GTPase domain, ankyrin repeat and PH domain 1)
- CSMD3 (CUB and Sushi multiple domains 3)
- AEBP2 (AE binding protein 2)
- DOCK1 (dedicator of cytokinesis 1)
- ZC3HAV1 (zinc finger CCCH-type containing, antiviral 1)
- PTK2 (protein tyrosine kinase 2)
- DLG1 (discs large MAGUK scaffold protein 1)
- ANKIB1 (ankyrin repeat and IBR domain containing 1)
- KCNMA1 (potassium calcium-activated channel subfamily M alpha 1)
- ZBTB38 (zinc finger and BTB domain containing 38)
- RPL37A (ribosomal protein L37a)
- SMURF2 (SMAD specific E3 ubiquitin protein ligase 2)
- BZW1 (basic leucine zipper and W2 domains 1)
- BICD1 (BICD cargo adaptor 1)
- DNAJA1 (DnaJ heat shock protein family (Hsp40) member A1)
- WARS1 (tryptophanyl-tRNA synthetase 1)

Decreased expression (100):
- GAPDH (glyceraldehyde-3-phosphate dehydrogenase)
- MT2A (metallothionein 2A)
- MT1X (metallothionein 1X)
- TMSB10 (thymosin beta 10)
- RTN4 (reticulon 4)
- TXNRD1 (thioredoxin reductase 1)
- ACTG1 (actin gamma 1)
- GPRC5A (G protein-coupled receptor class C group 5 member A)
- TNFRSF10D (TNF receptor superfamily member 10d)
- KMT2E (lysine methyltransferase 2E (inactive))
- FOSL1 (FOS like 1, AP-1 transcription factor subunit)
- RBM25 (RNA binding motif protein 25)
- POTEF (POTE ankyrin domain family member F)
- HMGA1 (high mobility group AT-hook 1)
- TNFRSF6B (TNF receptor superfamily member 6b)
- FTL (ferritin light chain)
- TMEM41B (transmembrane protein 41B)
- SRGN (serglycin)
- POLR2A (RNA polymerase II subunit A)
- EGR1 (early growth response 1)
- UPP1 (uridine phosphorylase 1)
- EIF4A1 (eukaryotic translation initiation factor 4A1)
- SPRED2 (sprouty related EVH1 domain containing 2)
- PNISR (PNN interacting serine and arginine rich protein)
- MAP1LC3B (microtubule associated protein 1 light chain 3 beta)
- GARS1 (glycyl-tRNA synthetase 1)
- PRKRIP1 (PRKR interacting protein 1)
- MIS18BP1 (MIS18 binding protein 1)
- S100A10 (S100 calcium binding protein A10)
- EIF1 (eukaryotic translation initiation factor 1)
- RPL5 (ribosomal protein L5)
- SPRY4 (sprouty RTK signaling antagonist 4)
- AREG (amphiregulin)
- SLC20A1 (solute carrier family 20 member 1)
- SREK1 (splicing regulatory glutamic acid and lysine rich protein 1)
- SHC1 (SHC adaptor protein 1)
- RAI1 (retinoic acid induced 1)
- EMP1 (epithelial membrane protein 1)
- GPAT3 (glycerol-3-phosphate acyltransferase 3)
- ANGPTL4 (angiopoietin like 4)
- YBX3 (Y-box binding protein 3)
- TIMP1 (TIMP metallopeptidase inhibitor 1)
- LGALS1 (galectin 1)
- PRRC2C (proline rich coiled-coil 2C)
- SERPINB1 (serpin family B member 1)
- CENPF (centromere protein F)
- RPS6 (ribosomal protein S6)
- DPP9 (dipeptidyl peptidase 9)
- RPS15 (ribosomal protein S15)
- GCNT2 (glucosaminyl (N-acetyl) transferase 2 (I blood group))
- CAPZA1 (capping actin protein of muscle Z-line subunit alpha 1)
- RPL23 (ribosomal protein L23)
- MKI67 (marker of proliferation Ki-67)
- ZFP36L1 (ZFP36 like 1 zinc finger CCCH-type)
- KHDRBS1 (KH RNA binding domain containing, signal transduction associated 1)
- UBXN4 (UBX domain protein 4)
- PPIG (peptidylprolyl isomerase G)
- RBM27 (RNA binding motif protein 27)
- RPL32 (ribosomal protein L32)
- SRRM2 (serine/arginine repetitive matrix 2)
- PRDX1 (peroxiredoxin 1)
- WDR45B (WD repeat domain 45B)
- MT1E (metallothionein 1E)
- CCNL1 (cyclin L1)
- PFN1 (profilin 1)
- KIF14 (kinesin family member 14)
- SGO2 (shugoshin 2)
- KIF18B (kinesin family member 18B)
- LHX1 (LIM homeobox 1)
- LUC7L3 (LUC7 like 3 pre-mRNA splicing factor)
- POM121C (POM121 transmembrane nucleoporin C)
- WASF2 (WASP family member 2)
- BRD4 (bromodomain containing 4)
- ATP2B4 (ATPase plasma membrane Ca2+ transporting 4)
- ATN1 (atrophin 1)
- SMC4 (structural maintenance of chromosomes 4)
- EIF5B (eukaryotic translation initiation factor 5B)
- SLCO4A1 (solute carrier organic anion transporter family member 4A1)
- ACBD3 (acyl-CoA binding domain containing 3)
- RPS21 (ribosomal protein S21)
- TAPBP (TAP binding protein)
- MYADM (myeloid associated differentiation marker)
- CDCP1 (CUB domain containing protein 1)
- EEF2 (eukaryotic translation elongation factor 2)
- ATF4 (activating transcription factor 4)
- LENG8 (leukocyte receptor cluster member 8)
- TRA2B (transformer 2 beta homolog)
- CDCA2 (cell division cycle associated 2)
- NSUN6 (NOP2/Sun RNA methyltransferase 6)
- TSC22D2 (TSC22 domain family member 2)
- SNX14 (sorting nexin 14)
- SBNO2 (strawberry notch homolog 2)
- DNTTIP1 (deoxynucleotidyltransferase terminal interacting protein 1)
- CENPE (centromere protein E)
- EVI5 (ecotropic viral integration site 5)
- RPL8 (ribosomal protein L8)
- MYL12B (myosin light chain 12B)
- P4HB (prolyl 4-hydroxylase subunit beta)
- KRT19 (keratin 19)
- GOLT1A (golgi transport 1A)
